Gene list: GSE102505 5 V 2 TUNICAMYCIN HUMAN
Species: Homo sapiens
Database: Enrichr library RummaGEO DrugPerturbations 2025
Study: GSE102505
Set type: genes differentially expressed after treatment with a drug or compound
Resource: https://rummageo.com/

Up-regulated or higher (50):
AARS1, ACTN1, AKNA, ANKRD11, AP2A2, ASNS, ATF3, CDC42BPA, DDIT3, DEPP1, DSCAM, EIF1, FTH1, GARS1, GSE1, HERPUD1, IARS1, IFRD1, IL21R, LONP1, MAGEA12, MTHFD2, NAMPT, NARS1, NEUROD1,
NFE2L1, NIBAN1, OGT, OPTN, POLR1H, PPP1R15A, PRKAB2, RGS16, RMND5A, RPP21, RPS6KA2, S100P, SARS1, SEL1L, SHC2, SHMT2, SLC1A4, SLC7A11, SYNE1, TCEA1, TIMP3, VEGFA, WARS1, WDR45, XBP1

Down-regulated or lower (29):
ASPM, PTN, PPP2R2C, PEG10, BCLAF1, MYORG, ATAD2, HMGB1, PTMA, S100B, POLR2L, NASP, NUSAP1, NES, TCF7L2, VCP, POU3F2, SOBP, CLSPN, ANLN, DHFR, TXNIP, NCAPG, DCAF7, TOP2A,
HSP90AB1, KHSRP, ZIC1, DBI
